# Bestatin (hydrochloride)_BT-474

Organism: Homo sapiens
Source: Harmonizome dataset Tahoe Therapeutics Tahoe 100M Perturbation Atlas
Set type: drug perturbation
Association: gene-drug perturbation associations by differential expression of gene following drug perturbation
Measurement: gene expression by RNA-seq

Bestatin (hydrochloride) perturbation in BT-474 cell line (Tahoe Therapeutics)

Increased expression (100):
- ACACA (acetyl-CoA carboxylase alpha)
- CATSPERB (catsper channel auxiliary subunit beta)
- THSD4 (thrombospondin type 1 domain containing 4)
- TRPS1 (transcriptional repressor GATA binding 1)
- NEDD4L (NEDD4 like E3 ubiquitin protein ligase)
- CDK12 (cyclin dependent kinase 12)
- CLTC (clathrin heavy chain)
- HMGCS1 (3-hydroxy-3-methylglutaryl-CoA synthase 1)
- PTPRK (protein tyrosine phosphatase receptor type K)
- VMP1 (vacuole membrane protein 1)
- ZMYND8 (zinc finger MYND-type containing 8)
- DNAH14 (dynein axonemal heavy chain 14)
- AGAP1 (ArfGAP with GTPase domain, ankyrin repeat and PH domain 1)
- ITCH (itchy E3 ubiquitin protein ligase)
- IL1RAPL2 (interleukin 1 receptor accessory protein like 2)
- SRCIN1 (SRC kinase signaling inhibitor 1)
- ACSS2 (acyl-CoA synthetase short chain family member 2)
- SCD (stearoyl-CoA desaturase)
- NCOA3 (nuclear receptor coactivator 3)
- INPP4B (inositol polyphosphate-4-phosphatase type II B)
- EHMT1 (euchromatic histone lysine methyltransferase 1)
- PBX1 (PBX homeobox 1)
- PTK2 (protein tyrosine kinase 2)
- SMYD3 (SET and MYND domain containing 3)
- DTNA (dystrobrevin alpha)
- TTC6 (tetratricopeptide repeat domain 6)
- ASPH (aspartate beta-hydroxylase)
- TBL1XR1 (TBL1X/Y related 1)
- CEP250 (centrosomal protein 250)
- PRRC2B (proline rich coiled-coil 2B)
- TRPC4AP (transient receptor potential cation channel subfamily C member 4 associated protein)
- SHROOM3 (shroom family member 3)
- ZFAND3 (zinc finger AN1-type containing 3)
- NAALADL2 (N-acetylated alpha-linked acidic dipeptidase like 2)
- LUC7L3 (LUC7 like 3 pre-mRNA splicing factor)
- RAB22A (RAB22A, member RAS oncogene family)
- TRIO (trio Rho guanine nucleotide exchange factor)
- RIMS2 (regulating synaptic membrane exocytosis 2)
- LPP (LIM domain containing preferred translocation partner in lipoma)
- ASCC3 (activating signal cointegrator 1 complex subunit 3)
- PATJ (PATJ crumbs cell polarity complex component)
- NCOA6 (nuclear receptor coactivator 6)
- VPS13B (vacuolar protein sorting 13 homolog B)
- GMDS (GDP-mannose 4,6-dehydratase)
- ST3GAL1 (ST3 beta-galactoside alpha-2,3-sialyltransferase 1)
- CADPS2 (calcium dependent secretion activator 2)
- RABGAP1 (RAB GTPase activating protein 1)
- TBC1D8 (TBC1 domain family member 8)
- VCP (valosin containing protein)
- MIPOL1 (mirror-image polydactyly 1)
- TCF12 (transcription factor 12)
- ENAH (ENAH actin regulator)
- UQCC1 (ubiquinol-cytochrome c reductase complex assembly factor 1)
- NEBL (nebulette)
- MED13L (mediator complex subunit 13L)
- ERBB2 (erb-b2 receptor tyrosine kinase 2)
- ZBTB20 (zinc finger and BTB domain containing 20)
- DDX5 (DEAD-box helicase 5)
- FNDC3A (fibronectin type III domain containing 3A)
- PAWR (pro-apoptotic WT1 regulator)
- FOXP1 (forkhead box P1)
- BCAS1 (brain enriched myelin associated protein 1)
- HS6ST2 (heparan sulfate 6-O-sulfotransferase 2)
- SHANK2 (SH3 and multiple ankyrin repeat domains 2)
- DIP2B (DIP2 acetate--CoA ligase B (putative))
- NCOA2 (nuclear receptor coactivator 2)
- PPM1L (protein phosphatase, Mg2+/Mn2+ dependent 1L)
- KMT2C (lysine methyltransferase 2C)
- PRKCA (protein kinase C alpha)
- MSI2 (musashi RNA binding protein 2)
- PTPRN2 (protein tyrosine phosphatase receptor type N2)
- MYO5B (myosin VB)
- RPS6KB1 (ribosomal protein S6 kinase B1)
- TAS2R14 (taste 2 receptor member 14)
- ANKRD36C (ankyrin repeat domain 36C)
- SPIDR (scaffold protein involved in DNA repair)
- SYNE2 (spectrin repeat containing nuclear envelope protein 2)
- SEPTIN11 (septin 11)
- CLIP1 (CAP-Gly domain containing linker protein 1)
- ELOVL5 (ELOVL fatty acid elongase 5)
- TRAPPC9 (trafficking protein particle complex subunit 9)
- PARD3 (par-3 family cell polarity regulator)
- PLCB4 (phospholipase C beta 4)
- JMJD1C (jumonji domain containing 1C)
- ASAP1 (ArfGAP with SH3 domain, ankyrin repeat and PH domain 1)
- ARHGAP32 (Rho GTPase activating protein 32)
- BCAS3 (BCAS3 microtubule associated cell migration factor)
- TANC2 (tetratricopeptide repeat, ankyrin repeat and coiled-coil containing 2)
- RESF1 (retroelement silencing factor 1)
- LARP4B (La ribonucleoprotein 4B)
- AHR (aryl hydrocarbon receptor)
- SEPTIN9 (septin 9)
- ARHGEF38 (Rho guanine nucleotide exchange factor 38)
- EFNA5 (ephrin A5)
- AEBP2 (AE binding protein 2)
- PLCB1 (phospholipase C beta 1)
- GALNT10 (polypeptide N-acetylgalactosaminyltransferase 10)
- COBL (cordon-bleu WH2 repeat protein)
- SLC12A2 (solute carrier family 12 member 2)
- ZBTB7C (zinc finger and BTB domain containing 7C)

Decreased expression (100):
RPL23, RPL19, FTH1, GAPDH, HSP90AA1, NDRG1, MT2A, HSP90B1, HSPA5, SERPINA3, PTMA, RPL35A, TMSB10, RPS19, GPRC5A, P4HA1, RPS6KA3, TMEM165, TPT1, HSP90AB1, B2M, PABPC1, RPS3, VEGFA, S100A8,
IGFBP5, S100A9, GBE1, ACTG1, RPLP1, MARCKS, WSB1, RPS8, IFI6, RPS6, RPL12, YWHAB, ERO1A, RPL37A, P4HB, ESYT2, ZFP36L1, ZNF292, PKM, YBX1, ITGA3, TPD52, LRRFIP1, ANKRD12, IER3,
RPL35, RPL8, CCNI, TSC22D2, DSPP, CDH15, UGCG, FBXO32, HLA-B, GOLGA4, AREG, RPS12, SLFN5, RPLP0, RPL36, PRRC2C, VIM, LDHA, ANXA2, APLP2, BNIP3L, PDIA3, SLC25A37, RPL34, SMAD3,
ADARB1, GRB7, S100A14, SLC38A1, TXNRD1, EGR1, AKAP12, KDM7A, SDC4, NFKBIA, RPL28, RPL7A, FTL, HSPD1, NUCKS1, HILPDA, SRRM2, PFDN4, RBPJ, RPS27, SEMA4B, TOP2A, NFKBIZ, PNRC1, ENO1
